Organism: Homo sapiens
Source: Enrichr library LINCS L1000 Chem Pert
Set type: genes differentially expressed after treatment with a drug or compound
Resource: https://clue.io/

Up-regulated or higher (55):
- APOBEC3B (apolipoprotein B mRNA editing enzyme catalytic subunit 3B)
- DDAH1 (dimethylarginine dimethylaminohydrolase 1)
- CCNG2 (cyclin G2)
- DLK1 (delta like non-canonical Notch ligand 1)
- YKT6 (YKT6 vesicular SNARE protein)
- KRT17 (keratin 17)
- TMT1A (thiol methyltransferase 1A)
- CTH (cystathionine gamma-lyase)
- DOK5 (docking protein 5)
- SGCE (sarcoglycan epsilon)
- NFIB (nuclear factor I B)
- CCNF (cyclin F)
- EGR1 (early growth response 1)
- CDKN1B (cyclin dependent kinase inhibitor 1B)
- KRT81 (keratin 81)
- CENPE (centromere protein E)
- ELN (elastin)
- KRT19 (keratin 19)
- MYBL1 (MYB proto-oncogene like 1)
- AURKA (aurora kinase A)
- MYOF (myoferlin)
- IL6 (interleukin 6)
- KRT7 (keratin 7)
- PEG10 (paternally expressed 10)
- KCNJ16 (potassium inwardly rectifying channel subfamily J member 16)
- SCGB2A2 (secretoglobin family 2A member 2)
- ATF3 (activating transcription factor 3)
- TM4SF1 (transmembrane 4 L six family member 1)
- CLU (clusterin)
- HBP1 (HMG-box transcription factor 1)
- GADD45B (growth arrest and DNA damage inducible beta)
- TPSB2 (tryptase beta 2)
- MAMLD1 (mastermind like domain containing 1)
- TGIF1 (TGFB induced factor homeobox 1)
- RPS11 (ribosomal protein S11)
- ZFP36 (ZFP36 zinc finger CCCH-type)
- DSP (desmoplakin)
- EAPP (E2F associated phosphoprotein)
- LPL (lipoprotein lipase)
- NFKBIA (NFKB inhibitor alpha)
- SLC24A3 (solute carrier family 24 member 3)
- PEG3 (paternally expressed 3)
- PDCD4 (programmed cell death 4)
- ANK3 (ankyrin 3)
- GARRE1 (granule associated Rac and RHOG effector 1)
- TSC22D3 (TSC22 domain family member 3)
- SERPINA5 (serpin family A member 5)
- NOTCH2NLA (notch 2 N-terminal like A)
- GRB7 (growth factor receptor bound protein 7)
- CACNA1A (calcium voltage-gated channel subunit alpha1 A)
- KIF20A (kinesin family member 20A)
- DKK1 (dickkopf Wnt signaling pathway inhibitor 1)
- HMGB2 (high mobility group box 2)
- VTCN1 (V-set domain containing T cell activation inhibitor 1)
- KLF6 (KLF transcription factor 6)

Down-regulated or lower (30):
AKAP12 CCR2 GJA1 SERPINB6 HOXB6 CDC25A IVNS1ABP MFAP5 PTGER4 MME HLA-DQB1 CEACAM5 PRKCB HPGD JMJD6 SLC20A1 FCER1A CXCL14 IGFBP2 HLA-DQA1 REG1A IDO1 GUCY1A1 CLEC10A CEACAM6
NNMT COLEC12 RPP38 CCND2 COL1A1

Gene list: LJP005 SKBR3 3H-NVP-BEZ235-0.12
